Gene list: GSE192689 0 V 2 RICIN MOUSE
Species: Mus musculus
Database: Enrichr library RummaGEO DrugPerturbations 2025
Study: GSE192689
Set type: genes differentially expressed after treatment with a drug or compound
Resource: https://rummageo.com/

Up-regulated or higher (846):
Abcc1 Abcc3 Abcc4 Abcd3 Abhd17c Abi1 Abracl Acod1 Acp6 Acsl5 Actn1 Actr3 Actr8 Adamts4 Adap1 Adgre1 Adhfe1 Adss2 Aebp2 Aff1 Ago3 Ahcyl1 Ahnak Ak2 Akna
Akt3 Alcam Ampd3 Ankfy1 Ankrd13c Ankrd50 Anxa7 Ap3d1 Ap3m2 Apc Appbp2 Appl1 Arap3 Arfip1 Arfrp1 Arg2 Arhgap10 Arhgap26 Arhgap28 Arhgef40 Arhgef9 Arl4c Arl5b Arl5c Arpc5
Arpp19 Dok1 Arvcf Asap1 Asap3 Asxl2 Atl3 Atp2a3 Atp2b2 Atp6v0a1 Atp6v1a Atrnl1 Atxn2l Atxn3 Atxn7l1 Azin1 Azin2 B4galt4 Batf Baz1a Baz2a Bcl2l1 Bcl3 Bcl9 Becn1
Bfar Birc2 Blnk Bpnt2 Brca1 Brd3 Brip1 Brwd3 Btla Cab39 Cacna1d Calcr Calcrl Camkk2 Carhsp1 Cbfb Cbx4 Cbx5 Ccdc180 Ccdc50 Ccl1 Ccl17 Ccl22 Ccrl2 Cd200
Cd2ap Cd40 Cd44 Cd70 Cd72 Cd81 Cd82 Cdc27 Cdc40 Cdc42ep1 Cdc42ep3 Cdc42ep4 Cdc73 Cdk17 Cdo1 Cdyl Cep19 Cep43 Cep57 Cep83 Cerk Cers6 Cflar Cgas Chdh
Ciapin1 Ciita Cited2 Clcn5 Clic4 Clk3 Cln5 Clstn1 Cmtr2 Coil Col11a2 Col27a1 Col4a1 Col4a2 Col5a1 Cpsf2 Cptp Cr1l Crim1 Crtc2 Csde1 Csf1 Csf2 Csf3 Csnk1a1
Csrp1 Cstf2 Ctdspl2 Cth Cttnbp2nl Ctu1 Cxcr5 Cyria Cyrib Daam1 Dazap1 Dcaf12 Dcaf13 Dcbld2 Dcun1d1 Dcun1d5 Ddx10 Ddx25 Ddx49 Dennd3 Deptor Dlgap3 Dll4 Dlst Dnaaf2
Dnaja2 Dnajc21 Dnm1l Dntt Dock10 Dock11 Dpf2 Dr1 Dstn Dtx3l Dusp14 Dusp16 Dusp2 Dyrk2 Eaf1 Ebi3 Ece1 Eed Efna2 Ehd1 Ehd4 Ehmt1 Eif2s1 Eif4e Eif4enif1
Elfn1 Ell2 Eloc Elp5 Emc8 Emd Eml3 Emp2 Epb41l2 Epha4 Epm2aip1 Epop Ereg Erlec1 Etf1 Etfdh Ethe1 Etv2 Exoc5 Fadd Fam107b Fam131c Fam133b Fam53c Fancc
Fbrs Fbxo42 Fbxw11 Fchsd2 Fcmr Fen1 Fgf23 Fgfr3 Fhip2a Fhod1 Fignl2 Fip1l1 Flnb Fndc3b Foxh1 Foxj3 Foxp4 Fscn1 Fscn3 Fus Fzd5 Gabpa Galnt10 Gata6 Gcc1
Gch1 Gcnt4 Gfpt2 Ggps1 Ghitm Gja4 Gjb2 Gls Gls2 Glt8d1 Gmnn Gnb1 Gng4 Gnpda2 Golph3 Gosr1 Gosr2 Gpatch1 Gpkow Gpr18 Gpr183 Gpr33 Gpr85 Gramd1c Grk2 Grk5
Gsto1 Gtpbp1 Gtpbp4 Gucd1 Gsr Gypc Hacd2 Hadhb Hat1 Hax1 Hccs Hcls1 Hcn4 Hddc3 Heatr6 Helz2 Herc2 Hivep3 Hk1 Hk2 Hmgxb3 Hnrnpll Hycc1 Icam1 Icam5
Ier3 Iffo2 Ift57 Igsf8 Igsf9 Ikbkb Ikbke Il10 Il12a Il12b Il17c Il1a Il1b Il1r2 Il21r Il23a Il6 Impdh1 Inf2 Inhba Inka1 Inpp5b Insc Rif1 Ints6
Irf1 Irf4 Irf8 Isg15 Itga5 Itgav Itgb5 Itgb6 Itm2c Itpk1 Itprip Itsn2 Jag1 Jdp2 Jmy Junb Katna1 Kcnb1 Kdm1b Keap1 Kif13b Kif16b Kif21b Kif5b Kif5c
Klf5 Klf7 Kpna3 Kri1 Lacc1 Lad1 Larp4b Layn Lhx2 Lif Llgl2 Lnx2 Loxl3 Lpar1 Lrch1 Lrp8 Lrrc4 Lrrc41 Lrrc49 Lsg1 Lsm8 Ly75 Ly96 Lypd3 Lzic
M1ap Macroh2a1 Maff Maml2 Man1a Map2k1 Map3k20 Map3k5 Map3k8 Mapk1ip1l Mapk8 Mapkbp1 Marcksl1 Mark2 Mast4 Mcu Med10 Med15 Mef2a Megf9 Melk Mertk Metap1 Mgll Micu1
Mid1ip1 Mki67 Mlf2 Mmd Mnmip1 Mob1a Mob3b MORC2 Msrb3 Mta2 Mtdh Mthfd2 Mtm1 Mtmr12 Mtmr14 Mtrex Mul1 Mybl2 Myef2 Myo15b N4bp1 Naa15 Naa25 Nab1 Nap1l1
Nap1l4 Ncapg2 Nccrp1 Ncdn Ncf1 Nck1 Ncoa5 Ndrg1 Ndst1 Nectin2 Nf1 Nfkbia Nfkbib Nfkbid Nfkbie Nfkbiz Nherf1 Niban1 Nif3l1 Nip7 Nkap Nlrp3 Nmnat1 Nol10 Nos2
Notum Nppc Nptn Nr1i3 Nrbf2 Nrg2 Nrp1 Nrros Nt5c3 Ntmt1 Ntng2 Nudt9 Nup50 Nup54 Nup62 Nus1 Nxf1 Oaf Ogfr Olfm2 Otud4 P2rx1 Pabpn1 Pak6 Palld
Pank3 Papola Paqr8 Parm1 Pcgf3 Pcnx1 Pdcd4 Pdcl3 Pdzk1ip1 Pigf Phf6 Phlda1 Phlda2 Phldb1 Phykpl Pigx Pik3r3 Pik3r5 Pip5k1a Pitpnb Pla1a Plagl1 Plagl2 Plat Plcg2
Plcl2 Plek Plekha3 Plppr4 Plxnd1 Pmepa1 Poc1b Polb Pold3 Polm Polr1f Polr2g Polr3d Pop5 Pou2f2 Ppfia1 Ppfia3 Ppfibp1 Ppif Ppm1b Ppp1cb Ppp1r10 Ppp1r11 Ppp1r15a Ppp1r15b
Ppp2r1a Ppp2r1b Ppp3r1 Ppp4r2 Ppp6r1 Ppp6r3 Prag1 Prdm2 Mbp Prkaa2 Prkar1a Procr Prpf38a Prpf40a Prr5 Prrc2b Prrc2c Psd3 Psma4 Psma6 Psme2 Psme3ip1 Ptbp1 Ptch1 Ptgs2
Ptk2b Ptpn11 Ptpn6 Pum2 Pus10 Pwp1 Pxn R3hdm1 Rab12 Rab14 Rab20 Rab29 Rab32 Rab34 Rab5b Rab8b Rad21 Ralb Ralgapb Rap1b Rap2c Rapgef2 Rapgef6 Rars1 Rasa2
Rasa3 Rbm18 Rbm34 Rbm39 Rbm4 Rbm43 Rcsd1 Reep3 Retreg1 Rffl Rfk Rhob Rhoc Rhod Rhof Rictor Rilpl2 Rassf4 Rnd3 Rnf139 Rnf14 Rnf144b Rnf146 Rnf19a Rnf4
Rps6kc1 Rragc Rsbn1 Rsbn1l Rtca Rtl5 Rybp Sacm1l Samd4 Sav1 Sbds Scnn1a Scube3 Sdad1 Sdc4 Sec11c Sec22b Sec23b Sec23ip Seh1l Sel1l Selenok Sema4a Sema7a Septin11
Septin5 Serp2 Serpinc1 Serpine1 Serpinf1 Setbp1 Sf3a3 Sf3b3 Sh2b2 Sh2d7 Sh3gl1 Sh3kbp1 Sh3pxd2a Sh3rf1 Shisa3 Sin3b Sipa1l2 Sir2l1 Six1 Slamf7 Slc16a8 Slc20a1 Slc25a1 Slc25a17 Slc25a36
Slc35a3 Slc41a1 Slc5a6 Slc6a6 Slc7a6 Slco3a1 Smap2 Smg8 Smim36 Snn Snrnp40 Snx11 Snx7 Snx9 Sod2 Sorbs1 Sos1 Sowahc Spata2 Spdl1 Sppl2a Spred1 Spred2 Spry4 Sptlc2
Srf Srgn Sri Srl Srsf11 Srsf7 Ssb St3gal1 St3gal2 St3gal5 St8sia6 Stap2 Stat5a Stat5b Steep1 Stimate Stk10 Stk17b Stk35 Ston1 Strip1 Stx6 Suco Sugt1 Sult1a1
Sumo1 Sv2c Swap70 Syne3 Synj2 Synpo2 Szrd1 Tab2 Tacc1 Tacr2 Tagln2 Tanc1 Tango6 Tank Tapbpl Tbc1d1 Tbc1d10a Tbc1d2b Tbcel Tcaf2 Tcf20 Tcf7l2 Tdrd7 Tead1 Tex30
Tgfb2 Tgif1 Tgm2 Thumpd2 Ticam2 Tigar Tiprl Tjap1 Tlk2 Tm9sf2 Tmed7 Tmem135 Tmem18 Tmem200b Tmem243 Tmem39a Tmem70 Tmpo Tnf Tnfaip2 Tnfaip3 Tnfrsf13c Tnfrsf14 Tnfsf15 Tnfsf4
Tnfsf8 Tnfsf9 Tor1aip2 Tox4 Lcp1 Tpx2 Tra2b Traf3 Trak1 Trak2 Trim35 Trip10 Trnt1 Trpm4 Trpv4 Tsen54 Tsku Tspan2 Tspan31 Tspan33 Tsr1 Ttyh3 Tufm Tuft1 Tvp23a Txnl1
Txnrd1 Tyms Uaca Ube2e3 Ube2f Ube2l6 Ublcp1 Ubqln1 Ubtd2 Umad1 Upf2 Urb2 Usp1 Usp3 Usp42 Usp53 Usp54 Utp15 Utp23 Utp3 Vash1 Vasn Vasp Vav3 Vbp1
Vcam1 Vcl Vcp Vcpip1 Vrk2 Washc1 WASHC2C Wdfy2 Wdr33 Wdr43 Wdr53 Wnk1 Wnt3 Wnt9b Wsb2 Xpo4 Yes1 Ypel1 Ythdc1 Zbtb21 Zbtb5 Zc2hc1a Zc3h12a Zc3h15 Zc3h7b
Zdhhc13 Zdhhc5 Zfand4 Zfhx2 Zfhx3 Zfp423 Zfp513 Zfp598 Zfp608 Zfp827 Zfpm1 Zfta Zhx2 ZNF180 ZNF384 Znfx1 Znrf1 Zscan29 Zwint

Down-regulated or lower (560):
Esyt2, Jag2, Phka2, Fyn, Slc30a1, Ttyh2, Ext1, Nckipsd, Sigmar1, Hexb, Stard9, Hdac6, Mccc1, Mettl9, Olfm1, Aifm3, Gpr55, Tlr9, Gclc, Dedd2, Tjp3, Angptl2, Erlin1, Kcnh3, Endod1,
Tgif2, Ptprf, Snapin, Il17d, Yif1b, Vamp2, Siae, Exog, Dnajc12, Supt4a, Pkig, Gpr160, Sesn3, Pank1, Bltp2, Oxct1, Ldb1, Dusp3, Scmh1, Snx5, Bltp3a, Prkcq, Inpp5f, Actr3b, Prkaca,
Kifap3, Nid2, Cables1, Mia2, Bin2, Klc1, Hmgb1, Asph, Tmem37, Hsdl2, Ttc3, Unc13d, Otulinl, Syt11, Gmnn, Dguok, Dpysl5, Slc66a3, Tspan17, Gpr35, Rnasel, Dcph1, Fcgrt, Spint1, Fnip2,
Sdhaf1, Mras, Gnpat, Pycr3, Itpr1, Qsox1, Nrep, Fam117b, Xbp1, Pou4f1, Vps45, Adam8, Inpp5k, Hs2st1, Tspan14, Pcyt1a, Adipor2, Itgb1, Pea15a, Cep128, Vgll3, Mfng, Echdc1, Sgpp1, Slc66a2,
Elovl5, Stim1, Ppm1h, Arrb1, Kdm6b, Pdk4, Adamtsl4, Rfng, Eps8, Acadm, Lrsam1, Tbc1d24, Prkar2b, Scn2b, Retreg2, Trim7, Prepl, Rasl11b, Slc43a2, Pitpnm1, Sdc1, Klf13, Rhobtb1, Sphk2, Trim41,
Herpud1, Oxr1, Dync1li1, Cd300a, Dolpp1, Slc12a7, Gyg1, Ndst2, Agl, Map3k12, Tor2a, Serp1, Diaph1, Tiam2, Pik3r2, Lztr1, Ptk6, Syne1, Tmbim1, Mib2, Cul9, Tmem94, Myo9a, Mapkapk3, Kras,
Rcc2, Usp48, Rnf103, Gapt, Slc37a2, Cxcr4, Ssh2, Mycl, Mindy2, Ivns1abp, Klf4, Med22, Slc25a19, Abca2, Nek7, Epb41, Letmd1, Vopp1, Ldlrap1, Pdk2, Vps26c, Mta3, Abca1, Habp4, Hook1,
Cdkn2c, Ide, L3mbtl3, Ezr, Acap3, Svip, Ncoa1, Dyrk1b, Shtn1, Pde3b, Runx1, Myc, Specc1l, Syngr2, Haus8, Aldh18a1, P2ry1, Lrrc8d, Slc9a4, Lancl2, Crtc1, Pdia4, Mbd5, Pkn1, Mtg1,
Cnpy4, Abhd12, Mbnl1, Rerg, Dhdh, Chst2, Mgrn1, Pxdc1, Setd3, Lpar6, Ets2, Pde4d, Ahcyl2, Kansl3, Cds2, Stk38, Rap2a, Pkp2, Vkorc1l1, Dapk1, Wdtc1, Csgalnact1, Scamp2, Ano10, Slc2a2,
Ap3s2, Chmp3, Sae1, TP53BP2, Egr2, Septin9, Rere, Rnf217, Pacsin1, Slc25a45, Prkag2, Lmo2, Rb1, Mr1, Casp9, Cpt1a, Zfp36l1, Tmc6, Rab3gap2, Myo7a, Git1, Papss1, Asdurf, G0s2, Dnajb14,
Phlpp1, Stx2, Arfgef2, Me2, Plekhf1, Tmem170, Prune2, Cyth3, Fbxo36, Mpi, Emilin1, Arl15, Afg3l2, Setd7, Pik3cg, P2rx4, Akt1, Yars1, Znrf2, Rcan3, Lpgat1, Crem, Zfand5, Esr1, Vdr,
Mapre2, Mri1, Ppfia4, Papolg, Samd10, Kcnk13, Tbc1d5, Rcl1, Pld2, Ccpg1, Mall, Ust, Hlx, Plekha1, Csgalnact2, Smpd1, Frmd5, St6gal1, Rnf152, Ptp4a2, Rab13, Ndrg3, Rnf169, Cdc42se2, Slc27a1,
Pacs2, Hectd3, Tmem62, Bad, Ulk2, Agtpbp1, Arhgap9, Exo1, Samd1, Stxbp6, Rnf141, Nfil3, Kit, Entrep3, Ppp2r5c, Mxd4, Klhl21, Id3, Gata2, Rmi2, Fig4, Ypel3, Prr5l, Gpr146, Il12rb2,
Pck2, Mtcl2, Sdc3, Slc39a13, Stk38l, Zer1, Itga3, Map4k4, Myrip, Ubn1, Got1, Ppp2r5e, Rasip1, Vgll4, Sigirr, Csf2rb, Xpo7, Snx25, Cldn10, Pdcd1lg2, Cdk19, Tpcn1, Cnnm3, Cxxc1, Myo18a,
Hp1bp3, Ltb4r2, Sdccag8, Eipr1, Spry1, Mrgpre, Sfxn3, Abhd4, Crat, Itsn1, Slc35e4, Fezf2, Itpr3, Ccnf, Uck2, Obi1, Celsr1, Zfp704, Prkra, Sbk1, Faf1, Rab27a, Ak3, Selplg, Gpc1,
Treml2, Il18r1, Arhgef10l, Nup93, Neil1, Sphk1, Xpr1, Acox3, Hepacam2, Slc35g1, Twf2, Kat14, Ccdc93, Zmiz2, KIAA0930, Plod1, Jph4, Fam98c, Arl10, Sec14l1, Ciz1, Tmem51, Plxnb2, Ehhadh, C2cd5,
Pxmp4, Tep1, Add3, Glul, Erp29, Arrb2, Fam168a, Wtip, Prmt7, Afdn, Fads1, Ttc38, Plin3, Rp9, Slc52a3, Pcgf2, Slc25a15, Lrrc31, Tmem234, Smg6, Mical2, Zkscan14, Prkacb, Itga1, Mcm6,
Zbtb42, Fam3c, Elmod3, Wdr7, Arpin, Pttg1ip, Rbl2, Mef2d, Synrg, Pde2a, Nudt13, Sgsm2, Fbxw5, Add1, Fbf1, Acox1, Cers5, Arfip2, C1qtnf6, Cxxc5, P3h2, Tmem109, Klhl5, Tmem245, Cyth4,
Ubac2, Nbeal2, Lcmt1, Cd200r1, Adi1, Tmem254, Asb2, Pip5k1c, Vps51, Gda, Vav2, Tfeb, Taok3, Bcat2, Mms19, Egfr, Rnf150, Ankrd13b, Dpp4, Zfp385a, Cep170b, Tcp11l1, Grtp1, Espn, Rnh1,
Jcad, Fut4, Cxcl16, Pik3r6, Uvrag, Nin, Il6st, Prcp, Adra2a, Slc25a30, Slc2a9, Mrpl45, Anp32e, Crtc3, Nhlrc2, Fblim1, D2hgdh, Prkar2a, Tonsl, Arl8b, Hip1r, Gga2, Tcp11l2, Ndfip1, Nbas,
Ctdspl, Chst7, Zmynd15, Desi2, Slc35e3, Cnpy3, Rmnd5a, Acss1, Tmem35b, Ero1b, Ablim1, Mtr, Celf2, Myo9b, Epb41l1, Ap5s1, Cyb561a3, Trappc12, Tns1, Tomm40l, Nat9, Nup210, Jade1, Asah1, Slc41a3,
Fam3a, Mtmr3, Racgap1, Orai2, C1qbp, Rab11fip5, Cysltr1, Ebpl, Laptm5, Abcd1, Pdcd1, Jpt1, Afg1l, Cytip, Tanc2, Tspan13, Ddx50, 6430548M08Rik, Ankrd13a, Brf1, Ptchd1, Auh, Txndc5, Pyurf, Fmo5,
Nipal3, Fam89b, Ston2, Lrrc20, Atg7, Galc, Tuba1b, Rai14, Ralbp1, Bcl11b
